CRCGN015_MCF10A_48H:J03
Homo sapiens, Harmonizome dataset Carcinogenome Chemical Perturbation Carcinogenicity Signatures

hydrazobenzene 11.33 um perturbation at 48 h in MCF10A (Carcinogenome)

Set type: small molecule perturbation
Association: gene-small molecule perturbation associations by differential expression of gene following small molecule perturbation
Measurement: gene expression by L1000 assay

Increased expression (49):
GRB10, SLC37A4, ANO10, SNAP25, RRP12, VGLL4, RPN1, CERK, RIC8A, AP2M1, KCTD5, SIRT3, NT5DC2, DDIT4, EPCAM, LYPLA2, EVL, VAPA, NOC2L, AFG3L2, PSME2, NFKBIA, SDF2, TRAPPC4, GRAMD1B,
ARPC4-TTLL3, AKR1A1, CHURC1-FNTB, RNMT, PLCB3, GFUS, GRK2, C2CD5, HDAC5, CIRBP, HS1BP3, PSMD2, STK25, NELFB, PLSCR3, DPM2, TUBB4B, AGPAT2, IER3, MAPK3, DHRS11, IMPDH1, NDUFV2, REPS1

Decreased expression (51):
SCYL3, KRT14, SLC25A46, S100A8, TM9SF3, MICB, HEATR1, GNE, ZNF764, ZNF518A, LAMP3, RALA, DCAF17, SLCO1B3, LINS1, ZNHIT6, ZCCHC10, THAP10, ZNF322, CILK1, RBL1, TSTD2, OSTM1, ZNF217, CPEB3,
DPP8, FARP2, AKR1D1, TRIP12, ARHGAP5, AVIL, HOXD1, SEC61A2, IL13RA2, ZFYVE16, SLAMF8, FOXL2, PEX13, EMSY, CYP7A1, CDKN1B, DOP1A, CXCL5, KIF11, LRRTM2, TRIM36, DMXL1, ATG12, AP1AR, CASD1,
DCP2
